Organism: Homo sapiens
Source: Harmonizome dataset LINCS L1000 CMAP Chemical Perturbation Consensus Signatures
Set type: small molecule perturbation
Association: gene-small molecule associations by differential expression of gene following small molecule perturbation
Measurement: gene expression by L1000 assay

Increased expression (222):
CSK, ENTPD6, GMNN, SASH3, PYGB, DEDD, DHPS, MAPK1IP1L, SRPRB, LRRC40, ARID5A, STAG3, BCL7A, DMRT1, HPRT1, DECR1, CIRBP, PMS2P5, MGAT1, IZUMO4, TNFRSF9, ATP2B2, YBX2, LAT2, MIR124-1HG,
TBL2, TNP1, GOLT1B, TMEM106B, PDSS2, PHF7, AOX1, MTCH2, PINLYP, SCN2A, DCAF15, ERI3, AP5S1, CACNA1D, SHC3, TMEM184C, NAA50, DDX4, BCL2L1, AKIRIN1, GET3, GTF3C5, GYG1, RHBDD3, DENR,
ZC2HC1A, MYBPC3, ZNF669, MYBL2, FUT6, ACSL1, WTAP, MDH2, ETFB, MIA3, FPGS, H2AC25, MAPKAPK3, LZTS3, HEATR6, DEAF1, SBF1, TMX1, COL4A4, TIMM9, ASIC2, MISP, COPE, GTPBP8, DNAJB12,
PIN1, TAF5L, CXCL3, SPI1, ZCCHC10, CDH18, POLR1D, COX5A, PSMG1, CEP15, PRND, THBS1, FURIN, SH2B2, PDCL, LSP1, SOCS7, BRD9, SIKE1, ZNF337, SMG6, TAGLN, ALS2CL, ZNF136, KRT8,
MYT1, DMAC2L, SURF1, BIRC5, CBX8, TAX1BP3, GATD3, NR6A1, G0S2, GCAT, SP4, RNF31, NFKBIB, CATSPERZ, LOXL1, FAHD2A, PRMT2IP, MT1X, HCFC2, ACTL7B, GRK6, TERT, PHLDA2, ZMPSTE24, ADAM17,
SLC67A1, KCND2, LAMA2, RAB8B, SYT17, KRAS, EPHA1, TIMP2, APMAP, TM4SF5, RAB5A, GRM1, NOX4, CCN5, B4GAT1, ALDH3A2, TRAPPC2, TRAPPC8, TSNAX, GEMIN8, ZNF443, CNOT6, UBE2NL, AHCY, SMARCD2,
MASP1, NDUFB7, SNX11, FAAP24, KIF25, MAZ, DENND3, SNRNP35, GABRA1, MRPL4, CBX3, MYT1L, UNC45A, GSTM1, EIF2S1, UBE2W, PTGDS, LIMD2, NTM, DDRGK1, PKN1, SMCP, DYRK1B, DKKL1, HPCAL4,
SIM2, USP46, AOC3, RANBP17, PRL, RWDD2A, CCN2, ITPK1, TRIP10, GID4, CSPG5, CDKN3, ARL8B, PCLO, BICDL1, NTAQ1, RPGRIP1, PMS2P3, TOP3A, REG1B, CLIP2, COL4A3, BCAS3, SOS2, PGK2,
WASL, B4GALT7, DAAM1, EIF4E, PIP5K1A, AURKC, CAMK1, BMAL1, HACD2, SH3GLB2, WSB1, KRT23, ZNF200, CLEC2D, HESX1, ICOS, MED7, CHTOP, PLK3, CRISPLD2, PPP2R1A, SPOCK1

Decreased expression (245):
CDK2 ITGB1 AP3B1 ITPRID2 DCTD PIGG NFX1 MS4A2 UBE2A PER3 MTO1 MYLIP FCGRT ZNF395 LGR5 NMBR NUP205 PPWD1 ZNF638 TRIP11 MAN2A1 KRCC1 PAPSS1 ACSM3 UNC93A
FN3KRP DNMBP NECAP2 HLA-C MYOF IFNA17 ARL4C POLR1HASP MELK FAM20B ZNF609 MAPK14 SMARCAL1 ATP2C1 H2BC9 ICMT AQR NIBAN1 TAPBPL PDS5A RET TNPO3 RTCA SLC39A2 SEPTIN2
ARMCX2 UTP25 TBCA NUCLEOLIN DLG1 EMP3 ROCK2 YWHAH KRT37 CAPN2 TCERG1 SLTM NEK9 SPTLC2 JAK1 NEDD4 IFNA7 TUBB1 RXRG ADD3 EPRS1 FNDC3B EDRF1 UNC5B CNPY2
KHDC4 DHX57 NCK1 AHNAK TPBG SPG21 C2orf68 FEZ2 SPTBN5 KRT1 IK ITM2C PRODH GPR88 WWC3 SLC20A2 PUM1 SEC14L5 LRP5L SRPK1 HLA-B GNG12 PSMD1 GNAQ PCBP1
NPR2 RUFY1 SERTAD2 ERLIN1 PRDM4 PUM3 INTS9 HTN1 XCR1 PDE6B LIMCH1 KCNH2 REPIN1 PTPRC TMEM131 DPAGT1 PARP4 TAP2 DRD3 COPB2 KLF8 LYPLA2 HLA-DQA1 HOXA2 C2CD3
SKAP1 TFPI2 DUSP11 PPP2CB CTNNA1 VCAM1 HDAC2 ARHGAP25 CAB39 LINC00115 PGF PDE8A CAMK1G RAB11A TAL1 PPP1R11 NPY1R CCND3 BTG2-DT DNAI4 AFF1 LYST SLC46A3 SEC23IP GPR20
HLA-F HSPB1 DOCK1 RBMS1 CAPN6 HNRNPA1 WDR19 TMEM109 IGF2R HARS2 JCHAIN FLOT1 ERBIN PLCE1 DDX46 LTA4H GLIPR1 DNAJA1 SCP2 EXOC2 STAG1 KIR2DL4 STAM PSMB9 PDE4C
ZNF835 APP TCF12 EP400 CDK20 ZNF385D MNDA NCBP1 ARHGAP17 URI1 LPAR3 SUPT20H CYP2B6 COBL ZNF814 KIF5B GDF5 VAMP3 VIM KCNN3 RTF2 TBXT APTX RGSL1 TRAM2
SH3BP4 QDPR SOX11 GLYR1 NOLC1 NSMCE4A ERAP2 SKIC3 SP140L DDX27 SH2B3 KRT76 NSD2 CDC16 OSBPL1A SFSWAP POGK LARP4B THOC2 PPBPP2 UFC1 BARX1 PLEKHA1 TENT5A PIK3R4
IDE HLA-G UBR2 RFC1 CUL4A SPTLC1 PLAA OLFML2A RING1 SERPINI1 TNS2 CELSR1 ENTREP3 ANXA1 PIR ANKS1A MOGS ZFAND3 AOC2 PHF3

Set: BRD-K70717477
